Β-Arrestin Activator Cgas-Sting Evasion GSE159735 1
Mus musculus, Enrichr library RNAseq Automatic GEO Signatures Mouse

Study: GSE159735
Set type: genes differentially expressed between conditions of a GEO RNA-seq study

Up-regulated or higher (250):
Abcd1, Abi3, Acap1, Acp3, Acvrl1, Adam8, Adam9, Adgre1, Adgre5, Agpat4, Ak4, Aldoc, Alpk2, Aph1c, Arhgap4, Arhgef10l, Arhgef18, Arrb2, Atg13, Batf2, Bcam, Bcar3, Bcl2l1, Bhlhe40, Blnk,
Bnip3, C1ra, C1rl, C3, C5ar1, Cage1, Calhm6, Camk2b, Carmil1, Cars1, Ccl20, Ccr5, Cd1d2, Cd300e, Cd300lb, Cd300ld, Cd300lf, Cd72, Cd82, Ceacam19, Cers6, Ciita, Cited4, Clec12a, Clec4a1,
Clec4n, Clec7a, Clic5, Cpa3, Csf1r, Cxcl9, Dgat2, Dnmt3a, Dram1, E2f1, E2f8, Ecm1, Efcab7, Egln1, Egr2, Elmo2, Eno1, Entpd1, Evl, Ezr, F10, Fgr, Fyb1, Fzd1, Gm12185,
Gm13767, Gm4353, Gm44245, Gm5537, Gm5909, Gm6685, Gm9726, Gpi1, Gpr132, Gpr141, Gpr146, Gpr31b, Gpr35, Gpr84, H2-M2, H6pd, Hcar2, Hif1a, Hp, Hsd3b7, Htra4, Icam1, Icosl, Il12b, Il17a,
Il17f, Il22, Il22b, Inpp5b, Irak2, Irf1, Irf8, Itga1, Itgal, Itgax, Itgb2, Jun, Kcnk13, Kdm4a, Kdr, Klf10, Klhl6, Kpna2rt, Lair1, Lcp2, Ldlrap1, Lhfpl2, Lipa, Lox, Ly6c2,
Mamdc2, Man2b1, Manba, Maoa, Map6, Marchf1, Mcf2l, Mcpt4, Mefv, Mmp13, Ms4a4a, Ms4a6b, Psap, Myo1f, Nab2, Narf, Ncf1, Nfam1, Nfe2l2, Nlrp1b, Nos2, Nuak2, Orai2, Osbpl3, Osgin1,
Oxct1, P4hb, Pbxip1, Pdk1, Pfkfb3, Pfkl, Pid1, Pkm, Pkp2, Pla2g7, Plau, Pld4, Plod1, Plscr3, Pltp, Pnpla2, Pnrc1, Ppp1r12b, Procr, Psrc1, Ptgfrn, Ptgr3, Ptpn6, Ptpro, Pygl,
Rab7b, Raf1, Rasgef1b, Retreg1, Rnf128, Rnf167, Rnf19b, Rps3a2, Saxo1, Saxo6, Scarf1, Sdc1, Sdc4, Sema3c, Sema4a, Sema4d, Sla, Serpina3f, Serpina3g, Sgsh, Sh2d3c, Siglece, Sirpb1c, Slamf6, Slamf8,
Slc16a3, Slc25a10, Slc30a1, Slc37a2, Slc39a4, Slc3a2, Slc43a2, Slc6a12, Slco4a1, Smad6, Smpdl3b, Socs3, Spata13, St3gal5, Stat3, Stx2, Sytl3, Tagap, Tap1, Tatdn2, Tbc1d22a, Tent5c, Tgfbi, Tgtp2, Ticam2,
Tlr8, Tm4sf19, Tmco4, Tmem119, Tmem178, Tmem268, Tnfaip2, Tph1, Tpi1, Tpm3-rs7, Tpsb2, Trem1, Treml2, Tshz1, Txnip, Ugt1a6b, Vav1, Vegfa, Vmn2r96, Vsir, Wdfy1, Wfs1, Xkr8, Xylt2, Zfp503

Down-regulated or lower (250):
2810025M15Rik, 3830403N18Rik, 5830417I10Rik, Abcb1a, Acta2, Aftph, Aldh1a2, Aldh1l2, Armc3, Arpp19, Atp5f1e, Atp5if1, Atp5me, Atp5mj, Atp5mk, Atp5pf, Atp6-ps, Batf3, Bex1, Bloc1s1, Bok, Bola3, Ca6, Calcrl, Cald1,
Caskin2, Ccdc80, Ccl2, Ccl3, Ccl4, Ccl5, Ccl6, Ccl7, Ccl9, Ccn2, Cd300ld3, Cd5l, Cd86, Cdh11, Cdk1, Cibar1, Cks1b, Cmpk2, Col1a2, Col3a1, Col5a2, Cox17, Cox6a2, Cox6c, Coxfa4l3,
Crip1, Ctla2a, Ctla2b, Ctso, Cxcl10, Cyb5r1, Ddit3, Dhx40, Enpp4, F7, Fabp3, Fabp7, Fstl1, Glipr2, Glrp1, Gm10177, Gm10275, Gm11425, Gm15427, Gm16867, Gm28661, Gm29216, Gm4149, Gm4332, Gm7115,
Gm7536, Gng5, Gpx4, Gpx8, H1f0, Hdc, Hint1, Hint3, Hspa1a, Hspb1, Ifi209, Ifi44, Ifit1, Ifit2, Ifit3, Ifit3b, Il1a, Il1r1, Il3ra, Il6, Isg15, Isg20, Kdelr3, Kpna2, Lat,
Lgals1, Lrrc17, Lsm7, Ly86, Lyz1, Malsu1, Marco, Mettl23, Mgll, Mgp, Mrpl53, Mrps16, Mrps21, Ms4a8a, mt-Co2, mt-Nd3, Mt1, Mt2, Mtln, Mtrnr2l7, Mx1, Mx2, Naa38, Ndufa1, Ndufa12,
Ndufa2, Ndufa3, Ndufaf8, Ndufb2, Ndufc1, Nenf, Niban1, Nme1, Nphs1, Nt5c1a, Oas1g, Pcbd2, Pdgfra, Pdlim1, Phf11a, Phf11b, Phlda3, Phyhd1, Plaat3, Plpp5, Ppic, Ptrh1, Ptx3, Rbis, Rbp1,
Rcn3, Rigi, Romo1, Rpa3, Rpl10a, Rpl18a, Rpl22l1, Rpl23, Rpl23a, Rpl26, Rpl27, Rpl27-ps3, Rpl28, Rpl30, Rpl31, Rpl31-ps8, Rpl32, Rpl34, Rpl35, Rpl35a, Rpl35rt, Rpl36, Rpl36a-ps2, Rpl36a, Rpl37,
Rpl37a, Rpl38, Rpl39, Rpl41, Rplp1, Rpp21, Rps12, Rps12-ps3, Rps14, Rps15a, Rps17, Rps20, Rps21, Rps23, Rps23-ps1, Rps24, Rps26, Rps27, Rps27a, Rps27l, Rps27rt, Rps28, Rps29, Rps5, Rras2,
Rsad2, Ryk, S100a10, S100a11, S100a16, Scnm1, Sdhaf4, Sec61g, Serpinb6a, Serpinf1, Serpinh1, Slc43a3, Slfn1, Slfn4, Slfn8, Slirp, Snrpg, Soat2, Socs2, Sparc, Ssr4, Stk39, Svbp, Tagln, Tfpi,
Timp1, Timp3, Tlr3, Tm4sf1, Tmem154, Tmem258, Tmsb15l, Tnfrsf11b, Tnfsf10, Tomm7, Tpm3, Tuba1a, Tubb2b, Tuft1, Uba52rt, Ube2c, Uba52, Uqcr10, Uqcr11, Uqcrq, Usp18, Wfdc17, Xlr, Xlr4b, Zeb1
